Organism: Homo sapiens
Source: CM4AI KOLF21J CRISPRi Gene Perturbation Atlas, Harmonizome

Up-regulated genes (251):
CLEC14A, LRRC14B, CITED2, TNFRSF6B, ANKFY1, RPA4, THTPA, FAM221B, ERICH6B, CDC42BPG, GPR183, PIERCE1, LY6G6C, HCLS1, MOGS, CNDP1, ROM1, FAM13B, PARP9, DXO, GSTM4, SORBS3, CRYGB, PEAR1, LY86,
TTPA, GPR151, B3GNT8, TXLNB, CLEC4G, RASL10A, PDZRN4, DUS2, CALCR, ARHGAP23, TMX4, ORC5, FAIM2, TAF12, SBSN, GCOM1, KIAA0825, ZNF358, ARMC12, TNFAIP6, TGFB1, GNA15, GLO1, TAF9B, INSRR,
ACTRT3, SPMIP11, ZBED1, TGM4, NUTM2F, DAZAP1, COL6A5, GFI1, SLBP, SLC45A2, GRXCR1, ENPP6, COX6A2, TTC22, APBB1, LGALS4, ELN, AKNAD1, CHRFAM7A, DIS3L, NR2F1, CYSLTR1, ITGAL, REV1, ACKR5,
LGALS2, CIB4, SMIM45, IMPG2, SPMIP3, GPR55, BTK, AHSG, RERGL, C17orf75, KLK4, REM1, IFI6, TMEM216, C18orf63, ATP2B3, TDRD9, NELFB, ACOT1, AMIGO3, ARHGAP15, UMOD, NAGS, SPHKAP, MYH13,
MEOX2, COPS9, PCDHGB4, AZIN2, CRYBA1, COX7B2, MMP20, FAM90A26, OR7D2, LRRC43, FCN3, OR14A16, SLC7A9, SOWAHB, C7orf57, DMRT1, ANKRD34A, PRPH, CEACAM16, MFAP5, IL23A, MEIG1, KAZALD1, TNR, SLC6A3,
IRF5, CCDC86, ZC3H11C, LRRC74B, CHMP6, BEAN1, MSANTD5, SCGB3A2, IRX1, GLRA3, LAMB3, TEX48, C10orf105, DMBX1, SERPINB7, PRCD, ZNF22, OLIG3, SMIM10, CLDN5, OTP, YY2, WFDC9, CNTN6, LILRB3,
TOR2A, MSC, TLCD2, MUSTN1, BTNL9, CYTIP, GOLGA6L4, IRAK1, PCLAF, C6orf58, UGT2B7, SLC34A1, SLC12A3, TMEM132D, CHRM4, FBXO40, NPL, SHANK1, GPR174, DOC2B, SLC5A4, FOXA2, SULT2A1, SLC16A11, GPR35,
TSR1, LHX8, DENND6B, ENPP3, GPN1, MR1, CPLANE2, GATA6, ACYP2, CNKSR3, XCL1, DMTN, RP1, PLCD3, CIMIP4, CCL25, ANXA2R, TCEA3, MIA, TRIM73, WNT7A, PDLIM4, TPM1, CA8, CDK20,
MS4A18, TBCA, CREB3L4, ROPN1B, DGAT2L6, TBC1D10C, CD22, GRIN3B, MYH7B, GUCY2F, HAPLN2, CD48, ADAM29, SMLR1, GLB1L, TRIM60, PDCD1LG2, ITK, ZNF282, PSORS1C2, FOXN4, HPD, HNRNPA1L2, PGLYRP2, ANKRD7,
GSDMA, LY6H, TWIST1, ZNF541, VWA5B2, FAM193A, CD19, BAIAP3, NPIPA8, WEE2, C20orf144, HPGD, CLDN16, UTS2B, BCL2L15, CYP26C1, CLEC2A, ANKRD62, TMEM275, ATP6V1B1, TCIM, SLC8A3, IL2RA, SPI1, ASIC4,
ARPC3

Silenced gene: SRXN1
